# LJP005 MCF10A 24H-CGP-60474-0.37

Organism: Homo sapiens
Source: Enrichr library LINCS L1000 Chem Pert
Set type: genes differentially expressed after treatment with a drug or compound
Resource: https://clue.io/

Up-regulated or higher (145):
MXRA5, FABP4, EGR1, CTSZ, PLVAP, RBP4, MAOA, COL5A2, PTN, FGFR1, PLPP3, STC1, ATP2B1, IGFBP2, RNASET2, IFI27, SGCB, RGS1, AGR2, ITM2A, DKK3, SORL1, COL6A1, SIDT1, SPARCL1,
MAGEA3, EGFL6, PCOLCE, PTGDS, ZNF331, XIST, TTC3, CD3D, COL10A1, GSN, CD9, SELENBP1, MXRA7, HBB, NOTCH3, TIMP3, LRBA, ZNF148, EPHA3, ALDH5A1, CFD, LEF1, GPX3, ATP5MG, RGS5,
COL18A1, IGFBP3, DACH1, ASPN, ACKR1, ADH1B, ERBB4, MAN1A1, ATF3, TRBC1, TSPAN7, YPEL5, SULF1, FRY, VEGFC, IL7R, ESR1, PVALB, ENPP2, VWF, SPP1, E2F2, CYP2J2, CCN2, ZNF586,
TSPAN5, CLU, ISG15, COL3A1, ZNF91, SMA4, CADM1, SLC14A1, SATB1, AQP1, CHI3L1, DEPTOR, TRAC, MMP1, SH3GL3, ITPR1, SH3GLB2, SH3BGR, GATA3, MAN2A1, C1orf54, LRRC17, MDFIC, AKAP9, COMP,
IFITM1, MMP12, ZFPM2, GPNMB, MIR22HG, GPM6A, CD2, TRAK2, COL1A2, CH25H, F13A1, H1-2, COL6A3, LGALS3, IL2RG, ATXN1, LOC100170939, GPR183, IGFBP7, EXPH5, ENPP1, COLEC12, CD84, TCF4, FOLH1,
PLPPR4, MMP9, HGF, ZNF264, SFRP4, ZSCAN18, MYO6, DST, ADD3, SLC38A1, ITM2C, FOSB, LTBP1, PECAM1, BLNK, NR4A3, THBS2, SERPINF1, COL11A1, CD4

Down-regulated or lower (80):
ABCF3 AKR1C2 AKR1C3 ARNT2 AURKA AZGP1 BLMH CCNA2 CCNB2 CCT3 CCT5 CDC20 CDC25A CDC25B CDC42EP3 CEBPB CLTA CSE1L CTBP2 DDIT4 DNAJA1 DNAJB1 DPYSL2 EZH2 FBL
HNRNPF HOXA5 HSPA1A HSPA6 HSPA8 HSPH1 ID1 IMPDH2 KARS1 KAZN KLK5 KPNA2 KRT14 KRT15 KRT17 KRT23 KRT7 LBR MAMLD1 MKNK2 MPZL1 NFIB NOP56 NPY1R PCNA
PLK1 PLK2 PSMG1 PTBP1 PUF60 RAE1 RFC2 RGS2 SCAND1 SERPINB5 SFN SLC16A3 SLPI SNRPB STOML2 STUB1 SUPT16H TCN1 TUBA4A TUBB6 TXLNA TXNRD1 TYMS UBAP2 UBE2C
UBE2I UBE2S USP22 VCP YBX3
